CPC006 CORL23 6H-mk-0591-80.0
Homo sapiens, Enrichr library LINCS L1000 Chem Pert

Set type: genes differentially expressed after treatment with a drug or compound
Resource: https://clue.io/

Up-regulated or higher (74):
- AASS (aminoadipate-semialdehyde synthase)
- ACTL7A (actin like 7A)
- ADCY2 (adenylate cyclase 2)
- ALDH6A1 (aldehyde dehydrogenase 6 family member A1)
- ALDOB (aldolase, fructose-bisphosphate B)
- AP2S1 (adaptor related protein complex 2 subunit sigma 1)
- APOC4 (apolipoprotein C4)
- ARHGAP28 (Rho GTPase activating protein 28)
- ARHGAP35 (Rho GTPase activating protein 35)
- ASGR2 (asialoglycoprotein receptor 2)
- ASMT (acetylserotonin O-methyltransferase)
- ASRGL1 (asparaginase and isoaspartyl peptidase 1)
- ATP6V1E1 (ATPase H+ transporting V1 subunit E1)
- BMP15 (bone morphogenetic protein 15)
- C14orf93 (chromosome 14 open reading frame 93)
- C5 (complement C5)
- CA3 (carbonic anhydrase 3)
- CASKIN2 (CASK interacting protein 2)
- CCL18 (C-C motif chemokine ligand 18)
- CCL25 (C-C motif chemokine ligand 25)
- CCND1 (cyclin D1)
- CDHR1 (cadherin related family member 1)
- CEACAM1 (CEA cell adhesion molecule 1)
- CEP97 (centrosomal protein 97)
- CLDN7 (claudin 7)
- CLN3 (CLN3 lysosomal/endosomal transmembrane protein, battenin)
- COL13A1 (collagen type XIII alpha 1 chain)
- COLQ (collagen like tail subunit of asymmetric acetylcholinesterase)
- COPA (coat protein complex I subunit alpha)
- CROCC (ciliary rootlet coiled-coil, rootletin)
- CUL9 (cullin 9)
- CYB561 (cytochrome b561)
- DICER1 (dicer 1, ribonuclease III)
- DR1 (down-regulator of transcription 1)
- DSP (desmoplakin)
- ELAVL4 (ELAV like RNA binding protein 4)
- ELK4 (ETS transcription factor ELK4)
- ERLIN1 (ER lipid raft associated 1)
- EZH2 (enhancer of zeste 2 polycomb repressive complex 2 subunit)
- FEZ2 (fasciculation and elongation protein zeta 2)
- FOXC2 (forkhead box C2)
- GABRB3 (gamma-aminobutyric acid type A receptor subunit beta3)
- GAPDH (glyceraldehyde-3-phosphate dehydrogenase)
- GATA3 (GATA binding protein 3)
- GYS1 (glycogen synthase 1)
- HCFC2 (host cell factor C2)
- HNF4G (hepatocyte nuclear factor 4 gamma)
- HSP90B1 (heat shock protein 90 beta family member 1)
- HSPH1 (heat shock protein family H (Hsp110) member 1)
- IGFBP1 (insulin like growth factor binding protein 1)
- IGHM (immunoglobulin heavy constant mu)
- IRS4 (insulin receptor substrate 4)
- ISYNA1 (inositol-3-phosphate synthase 1)
- KCNK1 (potassium two pore domain channel subfamily K member 1)
- KDM5A (lysine demethylase 5A)
- KIF2C (kinesin family member 2C)
- LARP4 (La ribonucleoprotein 4)
- MELK (maternal embryonic leucine zipper kinase)
- PAGR1 (PAXIP1 associated glutamate rich protein 1)
- PTK2B (protein tyrosine kinase 2 beta)
- RAE1 (ribonucleic acid export 1)
- RASGRF1 (Ras protein specific guanine nucleotide releasing factor 1)
- RNGTT (RNA guanylyltransferase and 5'-phosphatase)
- SLC25A46 (solute carrier family 25 member 46)
- STK38 (serine/threonine kinase 38)
- SYNGR3 (synaptogyrin 3)
- UBQLN2 (ubiquilin 2)
- UTP25 (UTP25 small subunit processome component)
- ZNF839 (zinc finger protein 839)
- ZNHIT2 (zinc finger HIT-type containing 2)
- ZPBP (zona pellucida binding protein)
- ZRSR2 (zinc finger CCCH-type, RNA binding motif and serine/arginine rich 2)
- ZSCAN12 (zinc finger and SCAN domain containing 12)
- ZYX (zyxin)

Down-regulated or lower (71):
- ABR (ABR activator of RhoGEF and GTPase)
- ADGRE5 (adhesion G protein-coupled receptor E5)
- ADRB3 (adrenoceptor beta 3)
- ARHGDIA (Rho GDP dissociation inhibitor alpha)
- ATP5MJ (ATP synthase membrane subunit j)
- ATP6V0A2 (ATPase H+ transporting V0 subunit a2)
- BCAR3 (BCAR3 adaptor protein, NSP family member)
- BCL7A (BAF chromatin remodeling complex subunit BCL7A)
- BECN1 (beclin 1)
- CACNA1I (calcium voltage-gated channel subunit alpha1 I)
- CCHCR1 (coiled-coil alpha-helical rod protein 1)
- CDC42EP1 (CDC42 effector protein 1)
- CEP290 (centrosomal protein 290)
- CMPK1 (cytidine/uridine monophosphate kinase 1)
- CNOT6 (CCR4-NOT transcription complex subunit 6)
- CORO1A (coronin 1A)
- COX7C (cytochrome c oxidase subunit 7C)
- CPNE3 (copine 3)
- CPNE6 (copine 6)
- DEFB1 (defensin beta 1)
- DPY19L2P2 (DPY19L2 pseudogene 2)
- DSN1 (DSN1 component of MIS12 kinetochore complex)
- DUSP6 (dual specificity phosphatase 6)
- DYRK1B (dual specificity tyrosine phosphorylation regulated kinase 1B)
- EAF2 (ELL associated factor 2)
- EED (embryonic ectoderm development)
- ERLIN1 (ER lipid raft associated 1)
- EXOC7 (exocyst complex component 7)
- FEZ1 (fasciculation and elongation protein zeta 1)
- G6PC2 (glucose-6-phosphatase catalytic subunit 2)
- GNPAT (glyceronephosphate O-acyltransferase)
- GTF2E2 (general transcription factor IIE subunit 2)
- HIP1R (huntingtin interacting protein 1 related)
- HNRNPF (heterogeneous nuclear ribonucleoprotein F)
- HUS1 (HUS1 checkpoint clamp component)
- IL16 (interleukin 16)
- INO80B (INO80 complex subunit B)
- ISG20L2 (interferon stimulated exonuclease gene 20 like 2)
- ITCH (itchy E3 ubiquitin protein ligase)
- KCNJ16 (potassium inwardly rectifying channel subfamily J member 16)
- KCNK15 (potassium two pore domain channel subfamily K member 15)
- KCNMA1 (potassium calcium-activated channel subfamily M alpha 1)
- KIR3DL1 (killer cell immunoglobulin like receptor, three Ig domains and long cytoplasmic tail 1)
- KNG1 (kininogen 1)
- L1CAM (L1 cell adhesion molecule)
- LAMC3 (laminin subunit gamma 3)
- LARP1 (La ribonucleoprotein 1, translational regulator)
- LINC00115 (long independently transcribed non-coding RNA 115)
- MAPK13 (mitogen-activated protein kinase 13)
- MDN1 (midasin AAA ATPase 1)
- MTCL1 (microtubule crosslinking factor 1)
- NQO2 (N-ribosyldihydronicotinamide:quinone dehydrogenase 2)
- NRIP2 (nuclear receptor interacting protein 2)
- NRIP3 (nuclear receptor interacting protein 3)
- NRTN (neurturin)
- NRXN2 (neurexin 2)
- NVL (nuclear VCP like)
- OR10J1 (olfactory receptor family 10 subfamily J member 1)
- PGAM1 (phosphoglycerate mutase 1)
- PMVK (phosphomevalonate kinase)
- PRKCI (protein kinase C iota)
- PSG3 (pregnancy specific beta-1-glycoprotein 3)
- PTPN13 (protein tyrosine phosphatase non-receptor type 13)
- RAP2A (RAP2A, member of RAS oncogene family)
- SPRED2 (sprouty related EVH1 domain containing 2)
- SYNRG (synergin gamma)
- TG (thyroglobulin)
- TJAP1 (tight junction associated protein 1)
- YRDC (yrdC N6-threonylcarbamoyltransferase domain containing)
- ZNF132 (zinc finger protein 132)
- ZNF329 (zinc finger protein 329)
